Organism: Homo sapiens
Source: Harmonizome dataset CMAP Signatures of Differentially Expressed Genes for Small Molecules
Set type: small molecule perturbation
Association: gene-small molecule associations by differential expression of gene following small molecule perturbation
Measurement: gene expression by microarray

Increased expression (97):
ZMAT4, INHBE, KLRG1, CDON, PVR, VAC14, TLR2, DIO2, ICAM4, DBP, ALCAM, CRHR2, DGCR8, MRPL41, PHTF2, ATN1, COL6A1, AKAP1, DOCK3, PBXIP1, CRTC1, KIDINS220, ARHGEF10, NUDT7, CD1A,
GOLGA8A, PLXNA2, TNFRSF25, PTAFR, MAN1C1, MFAP5, CRYBG2, NUP50, MUC5AC, TRMT9B, DNPH1, CYP4F12, EPB41L4B, MAP1A, MLXIPL, ISG20L2, OMD, UBTD1, FHL1, LDLRAD4, GP2, PCNX2, ARC, HSF4, PLAAT4,
APOM, KRT8, DRC8, HFE, ESM1, BLNK, DTX3, HOXA7, MX1, BDKRB2, C1S, NRN1, IFNA17, PLA2G6, CLEC2D, SLC7A1, SOX2, CNN1, ADAM22, GM2A, TPMT, AAGAB, GNA14, MET, SNCAIP,
NRF1, AMPD3, ADGRA2, NRDE2, BLTP3B, AKAP8L, MADCAM1, MIER2, CAMKK2, ADAMTS5, CD47, RAB6A, IFIT1, FYB1, TMOD1, EHD2, ERCC2, TRIM38, SRSF7, MST1, ERP44, SH2D3A

Decreased expression (99):
- ADM (adrenomedullin)
- ADTRP (androgen dependent TFPI regulating protein)
- AP1S1 (adaptor related protein complex 1 subunit sigma 1)
- ARHGEF28 (Rho guanine nucleotide exchange factor 28)
- ARPIN (actin related protein 2/3 complex inhibitor)
- BMP15 (bone morphogenetic protein 15)
- BTF3P12 (basic transcription factor 3 pseudogene 12)
- C1orf105 (chromosome 1 open reading frame 105)
- CARD8 (caspase recruitment domain family member 8)
- CD3D (CD3 delta subunit of T-cell receptor complex)
- CHST7 (carbohydrate sulfotransferase 7)
- CHST8 (carbohydrate sulfotransferase 8)
- CMKLR2 (chemerin chemokine-like receptor 2)
- CORO7 (coronin 7)
- CPA4 (carboxypeptidase A4)
- CTRL (chymotrypsin like)
- CYP1A1 (cytochrome P450 family 1 subfamily A member 1)
- DLK2 (delta like non-canonical Notch ligand 2)
- DNAH17 (dynein axonemal heavy chain 17)
- DNAJA4 (DnaJ heat shock protein family (Hsp40) member A4)
- DOK5 (docking protein 5)
- EMID1 (EMI domain containing 1)
- EPB41L5 (erythrocyte membrane protein band 4.1 like 5)
- FGF23 (fibroblast growth factor 23)
- FSCN3 (fascin actin-bundling protein 3)
- GABRB2 (gamma-aminobutyric acid type A receptor subunit beta2)
- GADD45G (growth arrest and DNA damage inducible gamma)
- GFI1 (growth factor independent 1 transcriptional repressor)
- GJA9 (gap junction protein alpha 9)
- GLDC (glycine decarboxylase)
- GLRA1 (glycine receptor alpha 1)
- GPR143 (G protein-coupled receptor 143)
- GPR21 (G protein-coupled receptor 21)
- GPR27 (G protein-coupled receptor 27)
- H2BC4 (H2B clustered histone 4)
- HMOX1 (heme oxygenase 1)
- IL4R (interleukin 4 receptor)
- INO80D (INO80 complex subunit D)
- KDM8 (lysine demethylase 8 (putative))
- KIAA0319L (KIAA0319 like)
- LIF (LIF interleukin 6 family cytokine)
- LIME1 (Lck interacting transmembrane adaptor 1)
- LRRC61 (leucine rich repeat containing 61)
- MAGEA5P (MAGE family member A5, pseudogene)
- MAL (mal, T cell differentiation protein (MAL blood group))
- MAP4K2 (mitogen-activated protein kinase kinase kinase kinase 2)
- MCOLN3 (mucolipin TRP cation channel 3)
- MEFV (MEFV innate immunity regulator, pyrin)
- MFGE8 (milk fat globule EGF and factor V/VIII domain containing)
- NDUFAF5 (NADH:ubiquinone oxidoreductase complex assembly factor 5)
- NOS1AP (nitric oxide synthase 1 adaptor protein)
- NRGN (neurogranin)
- NT5DC3 (5'-nucleotidase domain containing 3)
- NYNRIN (NYN domain and retroviral integrase containing)
- PDE8B (phosphodiesterase 8B)
- PDIA3 (protein disulfide isomerase family A member 3)
- PHC1 (polyhomeotic homolog 1)
- PHF14 (PHD finger protein 14)
- PLEKHS1 (pleckstrin homology domain containing S1)
- PODNL1 (podocan like 1)
- POM121L2 (POM121 transmembrane nucleoporin like 2)
- PRELID3A (PRELI domain containing 3A)
- PRKCE (protein kinase C epsilon)
- PRRG4 (proline rich and Gla domain 4)
- PRSS16 (serine protease 16)
- PTPRCAP (protein tyrosine phosphatase receptor type C associated protein)
- QPCT (glutaminyl-peptide cyclotransferase)
- RAB40AL (RAB40A like)
- RGP1 (RGP1 partner of RAB6A GEF complex)
- RHBG (Rh family B glycoprotein)
- RNF19A (ring finger protein 19A, RBR E3 ubiquitin protein ligase)
- RSPH14 (radial spoke head 14 homolog)
- SAYSD1 (SAYSVFN motif domain containing 1)
- SEMA7A (semaphorin 7A (JohnMiltonHagen blood group))
- SERGEF (secretion regulating guanine nucleotide exchange factor)
- SLC67A1-AS (SLC67A1 antisense RNA)
- SLIT2 (slit guidance ligand 2)
- SPEG (striated muscle enriched protein kinase)
- SPINK4 (serine peptidase inhibitor Kazal type 4)
- SPINK5 (serine peptidase inhibitor Kazal type 5)
- SSTR4 (somatostatin receptor 4)
- SUZ12P1 (SUZ12 pseudogene 1)
- TAS2R10 (taste 2 receptor member 10)
- TBC1D2 (TBC1 domain family member 2)
- TDRD12 (tudor domain containing 12)
- TENT5C (terminal nucleotidyltransferase 5C)
- TGFBR3 (transforming growth factor beta receptor 3)
- THNSL2 (threonine synthase like 2)
- THRAP3 (thyroid hormone receptor associated protein 3)
- TMEM8B (transmembrane protein 8B)
- TNS2 (tensin 2)
- TRPV6 (transient receptor potential cation channel subfamily V member 6)
- TSC22D4 (TSC22 domain family member 4)
- UPK2 (uroplakin 2)
- USB1 (U6 snRNA biogenesis phosphodiesterase 1)
- VEZT (vezatin, adherens junctions transmembrane protein)
- XYLT1 (xylosyltransferase 1)
- ZNF606 (zinc finger protein 606)
- ZSWIM1 (zinc finger SWIM-type containing 1)

Gene list: eticlopride-3393
